Organism: Homo sapiens
Source: Harmonizome dataset Tahoe Therapeutics Tahoe 100M Perturbation Atlas
Set type: drug perturbation
Association: gene-drug perturbation associations by differential expression of gene following drug perturbation
Measurement: gene expression by RNA-seq

Increased expression (100):
- AKAP12 (A-kinase anchoring protein 12)
- HSP90AB1 (heat shock protein 90 alpha family class B member 1)
- TXNRD1 (thioredoxin reductase 1)
- EEF2 (eukaryotic translation elongation factor 2)
- IFI6 (interferon alpha inducible protein 6)
- VIM (vimentin)
- TPI1 (triosephosphate isomerase 1)
- KTN1 (kinectin 1)
- EIF2AK2 (eukaryotic translation initiation factor 2 alpha kinase 2)
- RPS3 (ribosomal protein S3)
- SEMA3C (semaphorin 3C)
- RPS8 (ribosomal protein S8)
- RPL37 (ribosomal protein L37)
- ADAR (adenosine deaminase RNA specific)
- RPL26 (ribosomal protein L26)
- HSP90AA1 (heat shock protein 90 alpha family class A member 1)
- RPL37A (ribosomal protein L37a)
- ATP1B3 (ATPase Na+/K+ transporting subunit beta 3)
- DNAJA1 (DnaJ heat shock protein family (Hsp40) member A1)
- IGF1R (insulin like growth factor 1 receptor)
- RPS12 (ribosomal protein S12)
- NPM1 (nucleophosmin 1)
- PARP14 (poly(ADP-ribose) polymerase family member 14)
- DSPP (dentin sialophosphoprotein)
- BMP5 (bone morphogenetic protein 5)
- RPL12 (ribosomal protein L12)
- HIVEP2 (HIVEP zinc finger 2)
- STAT1 (signal transducer and activator of transcription 1)
- ENO1 (enolase 1)
- SFTPA2 (surfactant protein A2)
- SNAP25 (synaptosome associated protein 25)
- RPS4X (ribosomal protein S4 X-linked)
- B2M (beta-2-microglobulin)
- HSPD1 (heat shock protein family D (Hsp60) member 1)
- RPS27A (ribosomal protein S27a)
- RPLP1 (ribosomal protein lateral stalk subunit P1)
- RPS19 (ribosomal protein S19)
- HLA-B (major histocompatibility complex, class I, B)
- RPL11 (ribosomal protein L11)
- FTH1 (ferritin heavy chain 1)
- PDE10A (phosphodiesterase 10A)
- RACK1 (receptor for activated C kinase 1)
- RPS27 (ribosomal protein S27)
- ELL2 (elongation factor for RNA polymerase II 2)
- RPL23 (ribosomal protein L23)
- TMSB10 (thymosin beta 10)
- HERC4 (HECT and RLD domain containing E3 ubiquitin protein ligase 4)
- RPS2 (ribosomal protein S2)
- PTMA (prothymosin alpha)
- NFE2L2 (NFE2 like bZIP transcription factor 2)
- RPS17 (ribosomal protein S17)
- EEF1A1 (eukaryotic translation elongation factor 1 alpha 1)
- EIF4G2 (eukaryotic translation initiation factor 4 gamma 2)
- REL (REL proto-oncogene, NF-kB subunit)
- MYH9 (myosin heavy chain 9)
- ERRFI1 (ERBB receptor feedback inhibitor 1)
- HNRNPU (heterogeneous nuclear ribonucleoprotein U)
- RPL35A (ribosomal protein L35a)
- GPRC5A (G protein-coupled receptor class C group 5 member A)
- HSPA8 (heat shock protein family A (Hsp70) member 8)
- HNRNPA1 (heterogeneous nuclear ribonucleoprotein A1)
- RPS6 (ribosomal protein S6)
- GOLGB1 (golgin B1)
- YBX1 (Y-box binding protein 1)
- DNAJC5 (DnaJ heat shock protein family (Hsp40) member C5)
- GABARAPL1 (GABA type A receptor associated protein like 1)
- RPL31 (ribosomal protein L31)
- BRD2 (bromodomain containing 2)
- CCDC200 (coiled-coil domain containing 200)
- ZNFX1 (zinc finger NFX1-type containing 1)
- SRRM2 (serine/arginine repetitive matrix 2)
- CXADR (CXADR cell adhesion molecule)
- RPL27 (ribosomal protein L27)
- DSCAM (DS cell adhesion molecule)
- AHNAK (AHNAK nucleoprotein)
- DST (dystonin)
- RPL34 (ribosomal protein L34)
- NAP1L1 (nucleosome assembly protein 1 like 1)
- MBNL2 (muscleblind like splicing regulator 2)
- RPS7 (ribosomal protein S7)
- UBC (ubiquitin C)
- ZSWIM6 (zinc finger SWIM-type containing 6)
- ANXA2 (annexin A2)
- DUSP16 (dual specificity phosphatase 16)
- PCBP2 (poly(rC) binding protein 2)
- RPL36 (ribosomal protein L36)
- RPL5 (ribosomal protein L5)
- RPLP2 (ribosomal protein lateral stalk subunit P2)
- PPP1R15A (protein phosphatase 1 regulatory subunit 15A)
- RPL19 (ribosomal protein L19)
- YWHAZ (tyrosine 3-monooxygenase/tryptophan 5-monooxygenase activation protein zeta)
- TPM3 (tropomyosin 3)
- CALM2 (calmodulin 2)
- NR4A3 (nuclear receptor subfamily 4 group A member 3)
- USP9X (ubiquitin specific peptidase 9 X-linked)
- IFIH1 (interferon induced with helicase C domain 1)
- EEF1G (eukaryotic translation elongation factor 1 gamma)
- SQSTM1 (sequestosome 1)
- OAS3 (2'-5'-oligoadenylate synthetase 3)
- LRP1B (LDL receptor related protein 1B)

Decreased expression (100):
RAD51B, EGR1, ZCCHC7, THSD4, AFF3, MCL1, KCNMA1, PTK2, SHANK2, NF1, USP34, HMGA2, NABP1, BIRC6, AGAP1, MTHFD1L, CCNL1, TAS2R14, BBX, ITPR2, SBF2, HNRNPA2B1, TANC2, KCNQ5, PTPN12,
ASAP1, LRPPRC, FMNL2, RSF1, COPA, RYR3, EML4, PHLDA1, SRGAP1, EGFR, SMC4, DENND1A, ASH1L, TBC1D5, MON2, TMEM165, PITPNC1, ATXN1, PFKP, UBE2E2, ZBTB20, SUPT3H, HSPA5, MKLN1, AP3B1,
SPRED2, WDPCP, MCTP1, WASF2, ARID2, CAPZA1, SLC4A7, SRBD1, GPHN, SLC2A3, IGF2BP3, CAMKMT, FAF1, SHB, SRPK1, ANKRD17, DIAPH3, FMN1, ACTN1, GATAD2B, ZNF292, BABAM2, ATG7, E2F3, SETD5,
PHIP, NTSR1, RICTOR, SHC1, UBE2H, NUFIP2, TRIO, PHLDB2, HNRNPC, ZMYND8, ATXN2, SMURF2, FBXO11, NBAS, PKP4, CMSS1, GPATCH2L, FCHSD2, KMT2D, IMMP2L, EFNA5, CDK17, RBPJ, EXOC4, PPP2R5E

Set: RMC-6236_NCI-H23
RMC-6236 perturbation in NCI-H23 cell line (Tahoe Therapeutics)
